Gene list: [Pyr1]-Apelin-13
Species: Homo sapiens
Database: Harmonizome dataset DeepCoverMOA Drug Mechanisms of Action
Link: https://pubchem.ncbi.nlm.nih.gov/compound/25085173
Set type: drug perturbation
Association: gene-small molecule associations by differential expression of gene following small molecule perturbation
Measurement: protein expression by mass spectrometry

High expression (100):
- CARD8 (caspase recruitment domain family member 8)
- PIP (prolactin induced protein)
- SAMD12 (sterile alpha motif domain containing 12)
- CDK10 (cyclin dependent kinase 10)
- RMI2 (RecQ mediated genome instability 2)
- MIDN (midnolin)
- ZDHHC23 (zDHHC palmitoyltransferase 23)
- MANEAL (mannosidase endo-alpha like)
- BLZF1 (basic leucine zipper nuclear factor 1)
- MSX1 (msh homeobox 1)
- ODC1 (ornithine decarboxylase 1)
- FGD6 (FYVE, RhoGEF and PH domain containing 6)
- GPN2 (GPN-loop GTPase 2)
- SUSD1 (sushi domain containing 1)
- HOXA9 (homeobox A9)
- RCAN3 (regulator of calcineurin 3)
- ZMIZ2 (zinc finger MIZ-type containing 2)
- SCARA3 (scavenger receptor class A member 3)
- AZIN1 (antizyme inhibitor 1)
- ANKS6 (ankyrin repeat and sterile alpha motif domain containing 6)
- RARG (retinoic acid receptor gamma)
- CCDC57 (coiled-coil domain containing 57)
- SEMA4F (ssemaphorin 4F)
- NRIP1 (nuclear receptor interacting protein 1)
- DXO (decapping exoribonuclease)
- KLHDC8B (kelch domain containing 8B)
- ZIC5 (Zic family zinc finger 5)
- MINDY2 (MINDY lysine 48 deubiquitinase 2)
- MCPH1 (microcephalin 1)
- DISP2 (dispatched RND transporter family member 2)
- NADK (NAD kinase)
- DKK1 (dickkopf Wnt signaling pathway inhibitor 1)
- ZNF778 (zinc finger protein 778)
- DEPDC7 (DEP domain containing 7)
- DCAF12 (DDB1 and CUL4 associated factor 12)
- ZMAT5 (zinc finger matrin-type 5)
- ALKBH6 (alkB homolog 6, nucleotide demethylase)
- HNRNPA1 (heterogeneous nuclear ribonucleoprotein A1)
- SLC16A10 (solute carrier family 16 member 10)
- DEDD (death effector domain containing)
- CADPS (calcium dependent secretion activator)
- TCP11L1 (t-complex 11 like 1)
- TNIP2 (TNFAIP3 interacting protein 2)
- SYTL3 (synaptotagmin like 3)
- FBXO41 (F-box protein 41)
- TMEM62 (transmembrane protein 62)
- PABPC1 (poly(A) binding protein cytoplasmic 1)
- SATB1 (SATB homeobox 1)
- RFLNB (refilin B)
- MTBP (MDM2 binding protein)
- POLR2L (RNA polymerase II, I and III subunit L)
- CNNM1 (cyclin and CBS domain divalent metal cation transport mediator 1)
- ZC3HAV1 (zinc finger CCCH-type containing, antiviral 1)
- RGN (regucalcin)
- EIF3C (eukaryotic translation initiation factor 3 subunit C)
- TRNP1 (TMF1 regulated nuclear protein 1)
- CPEB2 (cytoplasmic polyadenylation element binding protein 2)
- TMEM9 (transmembrane protein 9)
- CCNF (cyclin F)
- FBXO44 (F-box protein 44)
- POLR2D (RNA polymerase II subunit D)
- RPP25 (ribonuclease P/MRP subunit p25)
- ZNF124 (zinc finger protein 124)
- ARHGEF26 (Rho guanine nucleotide exchange factor 26)
- HINT3 (histidine triad nucleotide binding protein 3)
- KLF13 (KLF transcription factor 13)
- SCLT1 (sodium channel and clathrin linker 1)
- TAOK2 (TAO kinase 2)
- POLQ (DNA polymerase theta)
- CALU (calumenin)
- NDUFA3 (NADH:ubiquinone oxidoreductase subunit A3)
- SNAI1 (snail family transcriptional repressor 1)
- YAF2 (YY1 associated factor 2)
- RIC1 (RIC1 partner of RAB6A GEF complex)
- ZNF696 (zinc finger protein 696)
- ODF2L (outer dense fiber of sperm tails 2 like)
- MSL3B (MSL complex subunit 3B)
- RILPL2 (Rab interacting lysosomal protein like 2)
- COPRS (coordinator of PRMT5 and differentiation stimulator)
- CCNB1 (cyclin B1)
- GEN1 (GEN1 structure-specific endonuclease)
- RNASEH1 (ribonuclease H1)
- OGG1 (8-oxoguanine DNA glycosylase)
- ZNF100 (zinc finger protein 100)
- ZNF669 (zinc finger protein 669)
- SGK3 (serum/glucocorticoid regulated kinase family member 3)
- MIGA2 (mitoguardin 2)
- GK5 (glycerol kinase 5)
- HERPUD1 (homocysteine inducible ER protein with ubiquitin like domain 1)
- HSPA1L (heat shock protein family A (Hsp70) member 1 like)
- G2E3 (G2/M-phase specific E3 ubiquitin protein ligase)
- CENPT (centromere protein T)
- COMMD5 (COMM domain containing 5)
- MAGEF1 (MAGE family member F1)
- PIGX (phosphatidylinositol glycan anchor biosynthesis class X)
- PARD6G (par-6 family cell polarity regulator gamma)
- BDP1 (BDP1 general transcription factor IIIB subunit)
- LYRM7 (LYR motif containing 7)
- CDC25B (cell division cycle 25B)
- F3 (coagulation factor III, tissue factor)

Low expression (99):
- TSPAN3 (tetraspanin 3)
- ZNF319 (zinc finger protein 319)
- ADGRV1 (adhesion G protein-coupled receptor V1)
- ECHDC3 (enoyl-CoA hydratase domain containing 3)
- NRP1 (neuropilin 1)
- BTBD8 (BTB domain containing 8)
- ABCC9 (ATP binding cassette subfamily C member 9)
- TBX3 (T-box transcription factor 3)
- TNFRSF12A (TNF receptor superfamily member 12A)
- ADIRF (adipogenesis regulatory factor)
- C5orf24 (chromosome 5 open reading frame 24)
- FURIN (furin, paired basic amino acid cleaving enzyme)
- ATP6V1F (ATPase H+ transporting V1 subunit F)
- ZNF160 (zinc finger protein 160)
- HBA1 (hemoglobin subunit alpha 1)
- SMIM19 (small integral membrane protein 19)
- C19orf25 (chromosome 19 open reading frame 25)
- CD63 (CD63 molecule)
- PPP1R3D (protein phosphatase 1 regulatory subunit 3D)
- FTL (ferritin light chain)
- ABCA3 (ATP binding cassette subfamily A member 3)
- MYH3 (myosin heavy chain 3)
- FN1 (fibronectin 1)
- NOTCH3 (notch receptor 3)
- DBI (diazepam binding inhibitor, acyl-CoA binding protein)
- PTPRB (protein tyrosine phosphatase receptor type B)
- ADGRF1 (adhesion G protein-coupled receptor F1)
- PDCD4 (programmed cell death 4)
- IKBKG (inhibitor of nuclear factor kappa B kinase regulatory subunit gamma)
- TNFRSF10B (TNF receptor superfamily member 10b)
- ZNF16 (zinc finger protein 16)
- RNF149 (ring finger protein 149)
- SLC38A1 (solute carrier family 38 member 1)
- ACTN3 (actinin alpha 3)
- GDF15 (growth differentiation factor 15)
- PDE9A (phosphodiesterase 9A)
- METTL25 (methyltransferase like 25)
- RNF13 (ring finger protein 13)
- SNTB1 (syntrophin beta 1)
- ZDHHC2 (zDHHC palmitoyltransferase 2)
- QPCTL (glutaminyl-peptide cyclotransferase like)
- RBM47 (RNA binding motif protein 47)
- S100A6 (S100 calcium binding protein A6)
- PLPP3 (phospholipid phosphatase 3)
- NENF (neudesin neurotrophic factor)
- ZNF624 (zinc finger protein 624)
- DOCK10 (dedicator of cytokinesis 10)
- PCK2 (phosphoenolpyruvate carboxykinase 2, mitochondrial)
- MARK4 (microtubule affinity regulating kinase 4)
- ADCK5 (aarF domain containing kinase 5)
- TOMM5 (translocase of outer mitochondrial membrane 5)
- BCDIN3D (BCDIN3 domain containing RNA methyltransferase)
- NCOA7 (nuclear receptor coactivator 7)
- ABCD1 (ATP binding cassette subfamily D member 1)
- LMBRD1 (LMBR1 domain containing 1)
- MISP3 (MISP family member 3)
- TMEM184C (transmembrane protein 184C)
- FTH1 (ferritin heavy chain 1)
- TMEM231 (transmembrane protein 231)
- SPPL2B (signal peptide peptidase like 2B)
- PAQR4 (progestin and adipoQ receptor family member 4)
- ZFP90 (ZFP90 zinc finger protein)
- C12orf57 (chromosome 12 open reading frame 57)
- NIBAN1 (niban apoptosis regulator 1)
- TMPO (thymopoietin)
- STMN2 (stathmin 2)
- LRRK2 (leucine rich repeat kinase 2)
- S100A14 (S100 calcium binding protein A14)
- BLOC1S5 (biogenesis of lysosomal organelles complex 1 subunit 5)
- HM13 (histocompatibility minor 13)
- KMT2B (lysine methyltransferase 2B)
- CCND3 (cyclin D3)
- PABIR1 (PP2A Aalpha (PPP2R1A) and B55A (PPP2R2A) interacting phosphatase regulator 1)
- SLC1A4 (solute carrier family 1 member 4)
- GUCD1 (guanylyl cyclase domain containing 1)
- EIF4EBP2 (eukaryotic translation initiation factor 4E binding protein 2)
- FAM171A1 (family with sequence similarity 171 member A1)
- PPCDC (phosphopantothenoylcysteine decarboxylase)
- KIAA0513 (KIAA0513)
- YBEY (ybeY metalloendoribonuclease)
- HEXIM2 (HEXIM P-TEFb complex subunit 2)
- CBR1 (carbonyl reductase 1)
- RHBDD1 (rhomboid domain containing 1)
- PLD3 (phospholipase D family member 3)
- TMSB10 (thymosin beta 10)
- TYMP (thymidine phosphorylase)
- GLRX (glutaredoxin)
- SLC26A11 (solute carrier family 26 member 11)
- MT2A (metallothionein 2A)
- RAB33B (RAB33B, member RAS oncogene family)
- KLK7 (kallikrein related peptidase 7)
- SERPINE1 (serpin family E member 1)
- TXN2 (thioredoxin 2)
- TMEM59 (transmembrane protein 59)
- ACSM3 (acyl-CoA synthetase medium chain family member 3)
- AMOTL1 (angiomotin like 1)
- WHR1 (winged helix repair factor 1)
- SLC6A17 (solute carrier family 6 member 17)
- ANKEF1 (ankyrin repeat and EF-hand domain containing 1)
